Gene list: CPC004 VCAP 24H-estradiol cypionate-10.0
Species: Homo sapiens
Database: Enrichr library LINCS L1000 Chem Pert
Set type: genes differentially expressed after treatment with a drug or compound
Resource: https://clue.io/

Up-regulated or higher (21):
- ADH5 (alcohol dehydrogenase 5 (class III), chi polypeptide)
- ALOX5AP (arachidonate 5-lipoxygenase activating protein)
- APOE (apolipoprotein E)
- ATP2B1 (ATPase plasma membrane Ca2+ transporting 1)
- B9D2 (B9 domain containing 2)
- BAHCC1 (BAH domain and coiled-coil containing 1)
- CALM1 (calmodulin 1)
- CALU (calumenin)
- CCDC144A (coiled-coil domain containing 144A)
- CEBPD (CCAAT enhancer binding protein delta)
- CTBP2 (C-terminal binding protein 2)
- DNAJB4 (DnaJ heat shock protein family (Hsp40) member B4)
- DYNLL1 (dynein light chain LC8-type 1)
- EPAS1 (endothelial PAS domain protein 1)
- LETM1 (leucine zipper and EF-hand containing transmembrane protein 1)
- LIMCH1 (LIM and calponin homology domains 1)
- NFIB (nuclear factor I B)
- PLS1 (plastin 1)
- PROS1 (protein S)
- RAD54L2 (RAD54 like 2)
- SOS2 (SOS Ras/Rho guanine nucleotide exchange factor 2)

Down-regulated or lower (35):
- TRAM2 (translocation associated membrane protein 2)
- PLEKHH3 (pleckstrin homology, MyTH4 and FERM domain containing H3)
- TGFBR2 (transforming growth factor beta receptor 2)
- HNRNPC (heterogeneous nuclear ribonucleoprotein C)
- PIP4K2B (phosphatidylinositol-5-phosphate 4-kinase type 2 beta)
- CRK (CRK proto-oncogene, adaptor protein)
- GABRG2 (gamma-aminobutyric acid type A receptor subunit gamma2)
- SPTAN1 (spectrin alpha, non-erythrocytic 1)
- ACTB (actin beta)
- ABCC6 (ATP binding cassette subfamily C member 6)
- HPGDS (hematopoietic prostaglandin D synthase)
- CHIC2 (cysteine rich hydrophobic domain 2)
- ARMC8 (armadillo repeat containing 8)
- SLC1A4 (solute carrier family 1 member 4)
- IFRD1 (interferon related developmental regulator 1)
- EPM2A (EPM2A glucan phosphatase, laforin)
- DENR (density regulated re-initiation and release factor)
- AP3S2 (adaptor related protein complex 3 subunit sigma 2)
- COL5A1 (collagen type V alpha 1 chain)
- GZMH (granzyme H)
- SMNDC1 (survival motor neuron domain containing 1)
- DAXX (death domain associated protein)
- AKT1 (AKT serine/threonine kinase 1)
- ARL1 (ARF like GTPase 1)
- DUSP3 (dual specificity phosphatase 3)
- COL4A6 (collagen type IV alpha 6 chain)
- KIFBP (kinesin family binding protein)
- HGF (hepatocyte growth factor)
- PSME2 (proteasome activator subunit 2)
- TG (thyroglobulin)
- NALF2 (NALCN channel auxiliary factor 2)
- NR4A2 (nuclear receptor subfamily 4 group A member 2)
- CES3 (carboxylesterase 3)
- MYL9 (myosin light chain 9)
- PSG3 (pregnancy specific beta-1-glycoprotein 3)
